Organism: Homo sapiens
Source: Enrichr library RNAseq Automatic GEO Signatures Human
Set type: genes differentially expressed between conditions of a GEO RNA-seq study

Up-regulated or higher (250):
ABHD1, AC011380.8, AC013439.4, ACP4, ADAM11, ADAMTSL4, AHNAK2, AMT, AOC2, AOC3, APOLD1, ARRDC1, ASF1B, ATF3, ATP2A1, B3GNT4, BRICD5, BTBD18, C11orf71, C11orf96, C1orf162, C1orf216, CA14, CABLES2, CACNA2D2,
CALM1, CBX4, CCDC127, CCDC28B, CCNL2, CCNP, CDKN1A, CDKN2B, CEBPG, CEP68, CFAP53, CFP, CHRND, CLBA1, CLDN5, CNBP, CNNM4, COL11A2, CRABP2, CSAG4, CUL7, DCAKD, DGAT1, DISP3, DLL4,
DNAAF1, DSTNP2, DYNLL2, E2F1, ECM1, ELMO3, ENC1, ENG, EP400P1, ESPN, FAM181A, FAM219B, FAM229A, FAM43A, FAM53C, FBXO10, FGD1, FHIP2B, FNDC7, FOSL2, FSCN1, FSCN2, FTL, GAPDHS, GATD1,
GLIPR1L2, GNMT, GPN2, GRPEL1, GSDMB, H2AZ1, HAP1, HBEGF, HES6, HEXIM1, HSPA2, HYPK, IER5L, IGIP, IL17B, IL17RE, ISG20, KAT8, KCNAB1, KCND3, KCNH3, KCNJ14, KCTD12, KCTD19, LASP1NB,
LAT2, LEAP2, LENG8, LFNG, LRRC37A6P, LRTM3, LSMEM1, LTB4R, LY6G5B, LY6G5C, MAFG, MAPK8IP1, MARCKSL1, MASP2, METRNL, MIA, MICALL2, MIR9-1HG, MKNK2, MMP24, MNT, MRI1, MSH4, MYH3, MYO15B,
MYRF, NATD1, NDRG4, NECTIN4, NEIL1, NME1-NME2, NPTX1, NR1D2, NRARP, NRN1L, NSUN5P2, NUDT16, NUDT17, NXF1, OGFRL1, OR2I1, P2RY11, PAQR6, PARD6G, PCF11, PCYOX1L, PERP, PEX6, PGRMC1, PHF10,
PHLDA1, PHLDA2, PINK1, PKMP3, PLCD4, PLPBP, PLPP5, PLXNA3, PMAIP1, PMM1, PMPCA, PNLDC1, POLR2A, POLR2J3, POU5F1, PPFIA4, PPIEL, PRNP, PRSS53, PSMC3IP, PSPN, PTGR3, RAB6B, RANP4, RAPGEFL1,
RASA4B, REC8, RER1, RETSAT, RHBDL1, RHOB, RIT1, RNF39, RP11-159D12.5, RP11-278C7.1, RP11-29H23.5, RP11-488L18.3, RP11-694I15.7, RP4-635E18.9, RP5-935K16.2, RPL17-C18orf32, RRAD, RSKR, RSRP1, RTL10, SARM1, SAT1, SCAND3, SDC4, SEMA3G,
SEMA4G, SERTAD1, SLC22A23, SLC25A3, SLC25A34, SLC30A1, SLC6A8, SP6, SPATA31G1, SPNS2, SPPL2B, SPRED3, SPSB2, SPTBN5, SRR, SULT1A1, SULT1A3, SYNE4, TAGLN, TBCC, TCF7L1, TFAP2E, TMED4, TMED6, TMEM129,
TNFAIP2, TNFRSF10D, TNFRSF13C, TNXB, TOB1, TOB2, TPRN, TRIM14, TRIM65, TRIM73, TSPAN31, TSPOAP1, TSPYL2, TSSK5P, TTLL3, TUBB2A, TUBB3, U47924.6, UBA7, UBXN6, VPS4A, VTN, YJEFN3, ZNF285BP, ZNF446

Down-regulated or lower (250):
ABCA1, ACACA, AMBRA1, AMZ1, ANKRD11, ANKRD17, ANKRD33B, ANLN, APC, ARHGAP11A, ARHGAP12, ARHGAP35, ARHGEF7, ARID2, ARID3B, ARID4B, ARMC8, ASH1L, ASXL2, ATAD2B, ATP2B1, BLM, BMAL1, BPTF, BUB1B,
CCDC88C, CCDC93, CDC14A, CDK12, CDK13, CDK17, CDON, CENPA, CEP152, CEP350, CEP85L, CH17-472G23.4, CHD9, CHST15, CLOCK, CNOT2, CSNK1G1, CSPP1, DCBLD2, DDHD1, DDX10, DHX35, DIP2B, DLG5, DOP1A,
DPF3, DYRK1A, EFNA4, ELAVL2, EMSY, EPC2, EYA3, FAM169A, FAM193A, FBXW7, FNBP1L, FNIP1, FNIP2, FOXJ3, GAB1, GIGYF2, GOLGA4, GRIN2A, H1-2, H1-3, H1-4, H1-5, H2AC11, H2AC13, H2AC14,
H2AC15, H2AC16, H2AC20, H2AC21, H2AC4, H2AC6, H2AC8, H2BC11, H2BC13, H2BC14, H2BC15, H2BC18, H2BC21, H2BC7, H3C10, H3C13, H3C14, H3C15, H3C2, H3C4, H3C7, H4C14, H4C2, H4C8, HECTD4,
HIVEP1, IKZF2, IKZF3, IL16, IL6ST, INO80, ITGB8, IWS1, JADE1, JMJD1C, KANSL1, KAT6A, KAT6B, KIF13B, KIF18A, KIT, KNSTRN, LARP4B, LCOR, LIN54, LRCH1, LRP12, LRRC1, LRRC8C, LRRC8D,
MAP3K4, MAP4K3, MAPK14, MB21D2, MBP, MCM9, MCPH1, MED13, METTL13, MGA, MID1, MLLT10, MTMR12, MYO1E, NBPF10, NBPF13P, NBPF14, NBPF19, NBPF20, NDC80, NOL10, NR3C1, NR6A1, NRF1, NRIP1,
NSD1, NUP98, PBRM1, PCNX1, PDE4D, PDE4DIP, PHF14, PHF20L1, PHF3, PHIP, PKN2, PLEKHG1, PMM2, POLQ, POLR3B, PPFIA1, PPP1R12A, PPP1R12B, PTPN9, PUM1, PUM3, R3HCC1L, RAD54L2, RALGAPB, RASA2,
RC3H1, RGL1, RIC1, RIC8B, RICTOR, RNF169, RNF19A, ROR2, RP1-34B20.21, RP11-1023L17.2, RPRD2, RUBCN, RXRA, SAMD12, SCNN1G, SEMA6D, SETD2, SFMBT1, SFMBT2, SGMS1, SLC25A12, SLMAP, SMURF1, SNX13, SPECC1L,
SPOP, SSH2, STAG1, STAM, STAM2, STARD13, STARD9, STK10, STON2, STRN3, SYNE3, SYNJ2, TAF3, TAF5, TAOK1, TCF20, TET2, TGFBR2, TLK2, TMCC3, TMEM200A, TNRC6B, TNS3, TOGARAM1, TRAK2,
TRAM2, TRIM33, TRIM37, TTLL4, TYW1, TYW1B, UBE3C, USP15, USP37, WAPL, WDR7, WNT5B, ZBTB40, ZC3H12C, ZC3H4, ZEB2, ZFAT, ZFYVE1, ZMYND8, ZNF148, ZNF236, ZNF343, ZNF407, ZSCAN26, ZZZ3

Gene set: Jjn3 Occur Pyrrolobenzodiazepine Pbd GSE125395 1
Study: GSE125395
